Organism: Homo sapiens
Source: Harmonizome dataset Carcinogenome Chemical Perturbation Carcinogenicity Signatures
Set type: small molecule perturbation
Association: gene-small molecule perturbation associations by differential expression of gene following small molecule perturbation
Measurement: gene expression by L1000 assay

Increased expression (18):
- MYLK (myosin light chain kinase)
- ABCC5 (ATP binding cassette subfamily C member 5)
- CIAO3 (cytosolic iron-sulfur assembly component 3)
- ABHD6 (abhydrolase domain containing 6, acylglycerol lipase)
- VAV3 (vav guanine nucleotide exchange factor 3)
- PIH1D1 (PIH1 domain containing 1)
- CHEK2 (checkpoint kinase 2)
- BACE2 (beta-secretase 2)
- IKZF1 (IKAROS family zinc finger 1)
- P4HTM (prolyl 4-hydroxylase, transmembrane)
- MSRA (methionine sulfoxide reductase A)
- INPP4B (inositol polyphosphate-4-phosphatase type II B)
- CLPX (caseinolytic mitochondrial matrix peptidase chaperone subunit X)
- MAP7 (microtubule associated protein 7)
- GNAI1 (G protein subunit alpha i1)
- DDX42 (DEAD-box helicase 42)
- DIPK1A (divergent protein kinase domain 1A)
- LPAR2 (lysophosphatidic acid receptor 2)

Decreased expression (19):
- ZNF586 (zinc finger protein 586)
- ITFG1 (integrin alpha FG-GAP repeat containing 1)
- RNF167 (ring finger protein 167)
- TLR4 (toll like receptor 4)
- GNAS (GNAS complex locus)
- TLE1 (TLE family member 1, transcriptional corepressor)
- CD320 (CD320 molecule)
- CDC20 (cell division cycle 20)
- OXA1L (OXA1L mitochondrial inner membrane insertase)
- DUSP11 (dual specificity phosphatase 11)
- HERPUD1 (homocysteine inducible ER protein with ubiquitin like domain 1)
- SLC7A5 (solute carrier family 7 member 5)
- TLCD3A (TLC domain containing 3A)
- ADI1 (acireductone dioxygenase 1)
- TARBP1 (tRNA guanosine 2 -O-methyltransferase TARBP1)
- ZMIZ1 (zinc finger MIZ-type containing 1)
- PCBP1 (poly(rC) binding protein 1)
- ALDH7A1 (aldehyde dehydrogenase 7 family member A1)
- INPP5A (inositol polyphosphate-5-phosphatase A)

Set: CRCGN014_HEPG2_24H:N06
dipropylene glycol 40.4 um perturbation at 24 h in HEPG2 (Carcinogenome)
